# Hes1 Positive Retinal Subsets GSE86199 1

Organism: Mus musculus
Source: Enrichr library RNAseq Automatic GEO Signatures Mouse
Set type: genes differentially expressed between conditions of a GEO RNA-seq study

Up-regulated or higher (250):
Zfp36l2, Ccn1, Acsf2, Tulp3, Slc1a3, Gm13135, Slc30a10, Slc35f1, Cox4i2, Utp14b, Cobl, Dars1, Nrbp2, Pbxip1, Mfge8, Fads3, Impdh2-ps, Creg2, Mansc1, Pacsin3, Lrrc42, Aif1l, Adamts1, Eno1b, Crip2,
Tlr2, S1pr1, Ppp1r1b, Cxcl16, Gpc3, Npl, Rnaset2b, Kit, Stc2, Fkbp9, Dennd1a, Tgfb2, Mdk, Pdlim5, Fzd1, Myh14, Tsen15, Rag1, Atp1a1, Rbm20, Itgav, Gnai2, Rpl9-ps6, Spon1, Itgb8,
Sorbs3, Cdh11, Qrfpr, Chrdl1, Eno1, Efna1, Magt1, Slc16a2, Asrgl1, Fgfr1, Rhpn2, Ctdsp1, Cdk6, Slc12a4, Nr2e1, Gm5449, Emilin2, Sox9, Tmem37, Gm15710, Coxfa4l2, Kctd12b, Tcf7l1, Tmem165, Lsr,
Ugt8a, Pon2, Lrrk2, Hkdc1, Kdelr2, Col9a2, Tmem198b, Vim, Glul, Gpx8, Septin8, Dsel, Kcnn4, Itga9, Slc2a1, Efhd2, BC064078, Dennd2b, Csrp1, Ctsc, Arhgef3, Flt1, Aldh1a1, Nfia, Sdf2l1,
Heyl, Pdgfc, Pld2, Spry4, Wnt7b, Tppp3, Foxd2, Tcf7l2, Plod2, Crym, Nkd1, Col2a1, Itgb1, Loxl3, Ephb1, Galk1, Gm13233, Hopx, Rarb, Pmepa1, 1810010H24Rik, Plat, Mesd, Vwa5a, Dusp16,
Cyp2j9, Lratd2, Ass1, Slc16a3, Cd44, Tmem123, Cnp, Tanc1, Inf2, Kcnj10, Mest, Plekhd1, Rrh, Axl, Pros1, Sowaha, Cyp1b1, Arhgef19, Bccip, Sardh, Sntb1, Ermn, Mcam, Chst3, Pcsk5,
Bhlhe40, Dtx3l, Oaf, Sparc, Plce1, Gstk1, Gm4735, Prdx1, Gm7935, Slc25a13, Galnt10, Entpd2, S1pr3, Vstm4, Prelp, Popdc1, Cdc42ep1, Col18a1, Plaat3, Rab20, Oasl2, Akap19, Cp, Rubcnl, Prss23,
Pgk1, Tns3, Ctso, Sypl1, Hes1, Nme2, Adgra2, Hes5, Phgdh, Pdpn, 2900026A02Rik, Foxj1, AW011738, Iftap, Itm2a, Slitrk2, Hey2, Vsx2, Plpp3, Acsl3, Ngfr, Cdon, Creb5, Slc38a3, Armc2,
Fam184b, Cyp20a1, Gm43302, Id2, Gcnt4, Wwtr1, Prr5l, Etv1, Cyba, Dab1, Parp9, Rpn2, Zcchc24, Txn1, Ezr, Hadh, Pmp22, Rhoc, Cdc14a, Gm26920, Id3, Plekho2, Fgf9, Gstm1, Caskin2,
Gm5855, Clic1, Itgb5, B2m, Tagln2, Slc39a1, Col5a1, Rnf144b, Ptprz1, Sox3, Rdm1, Pls3, Tmem63a, Nrarp, Sema3b, Cth, Gm6316, Erap1, Enpp2, Gm6900, Grid2, Ttyh1, Rab7b, Prdx4, Irx6

Down-regulated or lower (250):
6430548M08Rik, Dcc, Actl6b, Adcy2, Aff1, Aff4, Agap1, Ago4, Amer2, Angpt1, Ankrd12, Ap3b2, Aplp1, Arid3b, Asap3, Asphd1, Atp10b, Atp6v0a1, B3galt2, Brsk2, Cacna2d1, Cadm2, Cadm3, Camk1d, Camk1g,
Camsap1, Camsap3, Carmil3, Ccdc136, Ccser2, Celf3, Celsr3, Cgn, Chd3, Chga, Chrnb2, Clnk, Cmtr1, Cngb3, Cntn2, Crocc, Crtac1, Cxxc4, Cxxc5, D430019H16Rik, D630045J12Rik, Dgkd, Disp2, Dixdc1, Dlg4,
Dmxl2, Dnaaf9, Dnajb6-ps, Dnajc6, Dnm1, Dnm3, Dop1a, Drgx, Dscam, Dusp26, Dynll2, Dyrk1b, Ebf1, Ece1, Efs, Ehbp1, Eml5, Enc1, Epha8, Erc2, Esrrg, Evi5l, Fam117b, Fbxl16, Fbxl20,
Fmnl2, Foxp4, Rufy3, Fyco1, Gabbr2, Gabrb3, Gdap1, Glcci1, Gm13169, Gm13835, Gm16270, GM20503, Gm45062, Gnao1, Gpr135, Gpr162, Gprasp2, Gprin1, Gprin3, Gpsm1, Grhl3, Grik3, Gse1, Hba-a2, Hbb-bs, Hbb-bt,
Hdc, Heg1, Hs6st3, Hspa12a, Igdcc4, Iqsec1, Irf5, Isl2, Jag2, Kcnab1, Kcnb2, Kcnc3, Kcnd3, Kcnh6, Kcnma1, Kctd15, Kdm6b, Kif21b, Klc2, Klf12, Klf7, Klhdc8a, Klhl1, Klhl29, L1cam,
L3hypdh, Lcorl, Lhfpl4, Lin28a, Lingo3, Lrp11, Lrp8, Lrrc4, Lrtm2, Lvrn, Madd, Mafb, Map3k1, Map3k13, Map6, Mapk8ip2, Mast1, Mcf2l, Mdga1, Med13, Meis2, Mex3b, Mllt6, Mmp24, Mtcl3,
Mthfr, Mturn, Mylk, Napb, Nbea, Nfat5, Nlgn2, Nlk, Ntng2, Opn1sw, Parvb, Pcbp3, Pcdha11, Pclo, Pgm2l1, Pik3r1, Pitpnm1, Plcxd2, Plekha6, Plxna2, Pnma8b, Pou6f1, Ppfia2, Ppfia3, Ppp1r13b,
Prdm1, Prdm8, Prkcz, Prmt8, Prtg, Psd2, Ptpn4, Ptpro, Pygo1, Rab6b, Rassf8, Rgs22, Rims2, Ripply3, Robo3, Rreb1, Rspo2, Rtn1, Ryr2, Cabp1, Samd14, Sarm1, Scg3, Scn8a, Serinc5,
Sez6l2, Shroom2, Slc12a5, Slc6a2, Slitrk6, Smad2, Smurf1, Sox12, Sphkap, Spire2, Spock2, Sptb, Srrm3, Srrm4, St14, Stxbp5l, Sv2a, Svop, Syn1, Synj1, Syt1, Tbc1d24, Tbc1d30, Tet3, Thrb,
Thsd7a, Tmcc2, Tmem145, Tmem178b, Trib1, Trib2, Trim67, Trp53bp1, Tspan9, Tspoap1, Unc13a, Unc79, Unc80, Vash1, Wdr47, Wdr6, Wnt10a, Xkr7, Zbtb20, Zer1, Zfp804a, Zkscan2, Zmat4, Zyg11b

Study: GSE86199
